# Scd Keap1F Tie1-Cre Mppcecs GSE109257 1

Organism: Mus musculus
Source: Enrichr library RNAseq Automatic GEO Signatures Mouse
Set type: genes differentially expressed between conditions of a GEO RNA-seq study

Up-regulated or higher (250):
Nfkbid, Klhl5, Cd28, Rhov, Tmem71, Exoc3l, Tnfrsf26, Ero1a, Lims2, Nmnat2, Ednrb, Epdr1, Adh7, Sdsl, Hes1, Sel1l3, Dusp18, Ethe1, Pgm2, Blvrb, Pon3, Lama5, Slc1a4, Osgin1, Ly6c1,
Pamr1, Hoxa5, Slc39a11, Hspb8, Npy, Zfp809, Ca8, Apela, Paqr7, Gstm1, Stxbp2, Rab3a, Hexb, Dll4, Ankrd33b, Prkar2b, Ly6c2, Ptgs2, Phospho1, Adgre5, Cacng8, Ccdc181, Krt80, Slc40a1, Chrna7,
Snap25, Ces1b, Htatip2, Gsta2, Slc68a1, Mapk12, Cbr3, Prkaa2, Rab34, Trim80, Sdcbp2, Abcc3, Acp6, Gdpd1, Atp6v1d, 4930523C07Rik, Uap1l1, Zfp708, Gm15681, Sec11c, St6galnac2, Scrn1, Ccn3, Bid, Vsig2,
Ugt1a6a, Pycard, Slc7a11, Rilp, Me1, Gm7984, Nceh1, Zdhhc18, Tfec, Dtx4, Prkcb, Prrx1, Casp1, Atp6v1h, Rnasek, Slc48a1, Hexa, Popdc3, Atp1b3, Kctd4, Arc, Nol3, Layn, Ccm2l, Gm29216, Hmox1,
Epb41l3, Abca4, Gstp2, Ikbkg, Cldn15, Hsd3b6, Slc24a5, Rapgef4, Dnajb4, Matn2, Cpeb1, Plin3, Ggt1, Oxr1, Cyb5a, Snhg11, Gpt2, Fuca2, Angpt4, Cxcr4, Jam2, Serpinb8, Msx1, Vegfb, Ttll7,
Gstp1, Galnt3, Avpi1, Serpinb9e, Edem2, Nadk2, Gm15280, Hsf4, Mt3, Nt5e, Gm10705, Wdfy1, Mocos, Efhd1, Sord, Aldh2, Ldhd, Rida, Unc13d, Naprt, Gimap3, Slc6a9, Btc, Anpep, Phkg1,
Sqstm1, Stk10, Dap, Bmp2, Wfdc2, Plat, Tmem171, Cat, Galnt18, Ecm1, Kitl, Sstr5, Rab27b, Tnfaip8, Abcd4, Heph, Gkn1, Nherf2, Gsta3, Ankrd29, Krt13, Inhbb, Atp6v0e2, Ly6a, Gsr,
Rnf128, Fam181b, Adgrg1, Sqor, Tspan2, Sack1g, Nrgn, Clec4e, Creld1, Map1a, Cdkn2b, Gfi1, Abcc4, Ptgr1, RP24-560O24.2, Sgk2, Srgn, Procr, Mindy1, Pfn2, Tmc8, Mamstr, Rhbdl2, Atp2a3, Synpo2,
Gclc, Gldc, Pla2g4a, Aldh3a1, Hrct1, Arhgap44, Creg1, Pgf, Neil1, Dkk2, Galm, Nos3, Gbe1, Wdr64, Thbd, Fetub, Gclm, Ca5b, Gsta4, Kif21a, Angptl2, Etfbkmt, Calml4, Foxq1, AIM1,
Akr1c14, Coxfa4l3, Gm18747, Calr3, Cmklr1, Ngf, Cwc27, Pla2g12a, Gdnf, Acss2, Plac8, Hcls1, Orai1, Ptp4a3, Tcim, Thrb, Cacng6, Foxa2, Atp6ap2, Cbr1, Adora2b, Trpv4, Chac1, Itgbl1

Down-regulated or lower (250):
Thap12, Tvp23a, Cep170b, Zmiz2, Foxp4, Tent4a, Chn1, Prr5, Lamtor3l, Cdyl, Cherp, Abhd6, Rnf39, Cdh18, Ankrd52, Arid1a, Pxn, Pak1, Stil, Pglyrp1, Nkd1, Snrnp200, Zfp609, Zfp275, Otud7a,
Trp53bp2, Phrf1, Irs1, Aff3, Prr12, Kcna6, Coro1c, Rgma, Nsg1, Stk24, Wnt11, Slc22a15, Mdc1, Sema4d, Ncf2, Samd14, Gan, Inhba, Gm15931, Epop, Cacnb3, Gm3194, Septin5, Mmp8, Ubtd2,
Kcnk5, Cxadr, Gypc, Bend3, Fzd3, Lif, Pcsk6, Gm15725, Glis1, Arsj, Tbx15, Fat1, Maml1, Cbfa2t2, Scap, Rnf145, Lrp1, Gng2, Egfr, Gm5796, Fam167a, Fbln1, Afap1l1, Ajuba, Evl,
Pld5, Tubgcp6, Pitpnm2, Arhgef18, Kctd17, Tmem131l, Lrrc3, Hipk2, Miga2, Nanos1, Pcnt, Arhgap35, Pcdh18, Med22, Nt5dc3, Setd1a, Ada, Nid1, Susd4, Smagp, Mycl, Notch2, Lyn, Cnn1, Brinp1,
Fam53c, Mrip-ps, Ak4, Pde8a, Ifitm10, Tnc, Tspan3, Pet117, Elf4, Ripor2, Gm2223, Adgrl1, Rgs9, Cdhr1, Nfil3, Hjurp, Srf, Tshz1, Fzd10, Ptx3, Sox11, Tbc1d1, Tbx1, Unc5b, Slc2a13,
Flt4, Nxph3, Amot, Slc16a3, Pcbp3, Pik3cd, Capn15, Ahrr, Chst2, Dixdc1, Abl1, Lamb1, Hdac1, Stim1, Kmt2b, Pard6g, Fhdc1, Farp1, Smo, Dlk1, Ttyh3, Hcfc1, Zdhhc15, Lilrb4b, Msra,
Grk3, Ulbp1, Mtmr10, Nxn, Lad1, Nts, Tdrkh, Apold1, Rap2a, Nup214, Coro2a, Per1, Tagln, Arrb2, Septin6, Prkcz, Lilra6, Apba2, Usp49, Fasn, Stk4, Ebf3, Ago2, Nol4l, Ccdc92,
Rhou, Lbh, Fhl1, Plxnb1, Pole, Gm2974, Tmcc3, Lrp12, F3, Prrc2a, Adam12, Khsrp, Gm3383, Prpf8, Lingo1, Spsb1, Pcyt1b, Mtcl2, Dpysl3, Hmgn2, Ccnjl, Fscn1, Lrfn1, Arhgef3, Wiz,
Bok, Nt5dc2, Pfkl, Carhsp1, Ptpn11, Hic1, 1700025G04Rik, Pip5k1c, Pip4k2a, Gna12, Socs5, Lilrb4a, Gtf3c4, Ubash3b, Gtf3c2, Piezo2, Wnk2, Dock7, Kdr, Gm3248, Fgf13, Tpcn1, Ubap2, Smarcc1, Nacc1,
Prkci, Pom121, Obsl1, Thy1, Cpne7, Zfp185, Lfng, Igf2bp3, Csnk2a1-ps3, Sbk1, Cotl1, Med16, Gap43, Rgs16, Zfp518b, Cbx5, Trib1, Tubb3, Hspa12a, Zfp618, Gjb5, Gm12928, Mtmr4, Cit, Cirbp

Study: GSE109257
